Organism: Homo sapiens
Source: Harmonizome dataset LINCS L1000 CMAP Signatures of Differentially Expressed Genes for Small Molecules
Set type: small molecule perturbation
Association: gene-small molecule associations by differential expression of gene following small molecule perturbation
Measurement: gene expression by L1000 assay

Increased expression (14):
NIBAN1, SCGB2A2, IGF2BP3, SLC1A3, KRT23, HOPX, SCGB1D2, PERP, TNFSF10, TCF4, MAP7, AMDHD2, RRAS2, SPON2

Decreased expression (13):
1060P11.3 ADGRG6 CBR3 DKK1 ERBB2 NAV2 NQO1 OAT PEG10 SLC20A1 TNS3 TSPAN8 TSPYL5

Gene set: BRD-K53592093_-666_MCF7_6.0_h_10.0_um
